Liver RNA M4 Module (Yellow) PMID26900923
Mus musculus, Enrichr library HDSigDB Mouse 2021

Study: PMID:26900923
Set type: gene signatures collected for Huntington's disease research
Resource: https://www.hdinhd.org/

Genes (73):
- Prph (peripherin)
- Igfbp6 (insulin-like growth factor binding protein 6)
- Msln (mesothelin)
- Stk26 (serine/threonine kinase 26)
- Sulf1 (sulfatase 1)
- Krt7 (keratin 7)
- Lrrn4 (leucine rich repeat neuronal 4)
- Mdga1 (MAM domain containing glycosylphosphatidylinositol anchor 1)
- Kcnd3 (potassium voltage-gated channel, Shal-related family, member 3)
- Cdon (cell adhesion associated, oncogene regulated)
- Ezr (ezrin)
- Wnt5a (WNT family member 5A)
- Pkhd1l1 (polycystic kidney and hepatic disease 1-like 1)
- Htra3 (HtrA serine peptidase 3)
- Plat (plasminogen activator, tissue)
- Upk3b (uroplakin 3B)
- Col8a2 (collagen, type VIII, alpha 2)
- Bicd1 (BICD cargo adaptor 1)
- Crip1 (cysteine-rich protein 1)
- Aebp1 (AE binding protein 1)
- Myl7 (myosin, light polypeptide 7, regulatory)
- Cdh3 (cadherin 3)
- Atp6v0a4 (ATPase, H+ transporting, lysosomal V0 subunit A4)
- Cacna1g (calcium channel, voltage-dependent, T type, alpha 1G subunit)
- Bcam (basal cell adhesion molecule)
- Slc4a11 (solute carrier family 4, sodium bicarbonate transporter-like, member 11)
- Rtl3 (retrotransposon Gag like 3)
- Dnajc6 (DnaJ heat shock protein family (Hsp40) member C6)
- Fmod (fibromodulin)
- Gpm6a (glycoprotein m6a)
- Nbl1 (NBL1, DAN family BMP antagonist)
- Sh3rf2 (SH3 domain containing ring finger 2)
- Wt1 (WT1 transcription factor)
- Boc (BOC cell adhesion associated, oncogene regulated)
- Ncam1 (neural cell adhesion molecule 1)
- Prss12 (serine protease 12 neurotrypsin (motopsin))
- Cybrd1 (cytochrome b reductase 1)
- Cd248 (CD248 antigen, endosialin)
- Cldn15 (claudin 15)
- Chst4 (carbohydrate sulfotransferase 4)
- Mrgprf (MAS-related GPR, member F)
- Chrdl1 (chordin-like 1)
- Sema3c (sema domain, immunoglobulin domain (Ig), short basic domain, secreted, (semaphorin) 3C)
- Lrrn4cl (LRRN4 C-terminal like)
- Nkain4 (Na+/K+ transporting ATPase interacting 4)
- Myo18b (myosin XVIIIb)
- Pdpn (podoplanin)
- Cdh11 (cadherin 11)
- Ssc5d (scavenger receptor cysteine rich family, 5 domains)
- Bnc1 (basonuclin zinc finger protein 1)
- Ephb1 (Eph receptor B1)
- Pex5l (peroxisomal biogenesis factor 5-like)
- Bnc2 (basonuclin zinc finger protein 2)
- Arhgap28 (Rho GTPase activating protein 28)
- Medag (mesenteric estrogen dependent adipogenesis)
- Tmem151a (transmembrane protein 151A)
- Bst1 (bone marrow stromal cell antigen 1)
- Spock2 (sparc/osteonectin, cwcv and kazal-like domains proteoglycan 2)
- Slpi (secretory leukocyte peptidase inhibitor)
- Crb2 (crumbs family member 2)
- Srpx (sushi-repeat-containing protein)
- Igfbp5 (insulin-like growth factor binding protein 5)
- Gpc3 (glypican 3)
- Adgrd1 (adhesion G protein-coupled receptor D1)
- Sfmbt2 (Scm-like with four mbt domains 2)
- Upk1b (uroplakin 1B)
- Pcnx2 (pecanex homolog 2)
- Fzd2 (frizzled class receptor 2)
- Gli2 (GLI-Kruppel family member GLI2)
- Rspo1 (R-spondin 1)
- Cyp2s1 (cytochrome P450, family 2, subfamily s, polypeptide 1)
- Nxph1 (neurexophilin 1)
- Prr15 (proline rich 15)
